# Sonidegib_LS 180

Organism: Homo sapiens
Source: Harmonizome dataset Tahoe Therapeutics Tahoe 100M Perturbation Atlas
Set type: drug perturbation
Association: gene-drug perturbation associations by differential expression of gene following drug perturbation
Measurement: gene expression by RNA-seq

Sonidegib perturbation in LS 180 cell line (Tahoe Therapeutics)

Increased expression (100):
GAPDH DSPP LDHA HSP90AB1 EEF2 HSP90AA1 PRELID2 FAT1 MYH9 RPL3 PIGR FAM13A CEMIP SPTBN1 KRT18 TIPARP EREG GPRC5A H1-4 HSPA8 EZR RPS12 RPS3 PLEC LOC112694756
PPP1R15A PKM TPM3 SLC12A2 CDH17 EEF1A1 MDM2 AHNAK EHF EPCAM P4HA1 RHOA DSCAM PDZD8 CSNK1A1 PDIA4 TUBB4B ENO1 CCNY CALR FHIP1A SRRM2 CLTC FLNB TNFRSF10B
SPTAN1 KRT8 NPM1 RPS18 ARHGAP26 ITGA2 B2M PPIA UBR4 DYNC1H1 ATXN1 MBNL2 CDK19 CCT7 IFIT2 OGA PLAUR LOC102724023 SLC2A1 MUC13 ARHGAP32 BNIP3L KLF5 MYO5B NACA
ERRFI1 PGK1 MACF1 HIVEP2 SEL1L CEMIP2 TPI1 ARFGEF3 LMO7 GLCE MYOF SCFD1 SRSF1 HUWE1 GBE1 SERPINB1 RACK1 ERO1A TNIP1 PTPRR SUCO UBC APLP2 EMP1 HDLBP

Decreased expression (100):
TMSB10 NPSR1 HSPA5 PTMA MUC6 CD55 MUC5AC RPL35A RPS6 GMDS SLC7A11 GPHN RPLP1 ALCAM MYO1E FTH1 RPL34 NALF1 ONECUT3 HMGA1 S100A6 HSP90B1 MT2A GREB1L ANTXR2
HSPD1 S100P RPS8 HMGB1 MUC5B TFF3 GDF15 ATP1B1 RPS19 ATF4 BCAT1 SOX4 SCD TFF1 KPNB1 KIF5B RPS21 MTHFD1L GNAS FAF1 BAIAP2L1 SMARCC1 IMMP2L ZFP36L2 MAP4
CCND1 MGST1 UBE2R2 RPS25 EIF5B RPL27A GNB1 PITPNC1 SH3D19 PPARG CUX1 SLC7A1 PDE4D RPS27 GTF2IRD1 PNISR FBXO11 AGR2 CHCHD2 SERPINE2 POTEF MUC2 RPL23 MAML3 ERGIC1
PTPRK EIF1 RPS14 CBX3 RPS29 FHIT HNRNPC KLK10 RPS16 GRIN2B PPDPF LRRFIP1 RPLP2 HNRNPU FOXO1 RPL17-C18orf32 MSI2 MT1E MECOM EGR1 PTPRG BSG NOP58 RPL35 LSAMP
